Organism: Homo sapiens
Source: Harmonizome dataset NIBR DRUG-seq U2OS MoA Box Gene Expression Profiles
Set type: drug perturbation
Association: gene-drug perturbation associations by differential expression of gene following drug perturbation
Measurement: gene expression by RNA-seq

Decreased expression (2):
- RPL11 (ribosomal protein L11)
- NFKBIA (NFKB inhibitor alpha)

Set: AA-29-ZN08_10uM
Dose=10uM, 1-[2-(2-Ethyltetrazol-5-yl)ethyl]-3-[5-(3-fluoro-4-methylsulfonylphenyl)-4-methyl-1,3-thiazol-2-yl]urea, Phosphatidylinositol 3-Kinase gamma (PI3Kgamma) Inhibitors targeting PIK3CG (Novartis, 57466811)
Link: https://pubchem.ncbi.nlm.nih.gov/compound/57466811
